Set: AF-99-HA02_0.1uM
Species: Homo sapiens
Database: Harmonizome dataset NIBR DRUG-seq U2OS MoA Box Gene Expression Profiles
Description: Dose=0.1uM, At-7519, CDK1/Cyclin B Inhibitors;Inhibitors of Signal Transduction Pathways;CDK2/Cyclin A Inhibitors;Apoptosis Inducers targeting CCNA2, CCNB1, CDK1, CDK2 (Novartis, 11338033)
Link: https://pubchem.ncbi.nlm.nih.gov/compound/11338033
Set type: drug perturbation
Association: gene-drug perturbation associations by differential expression of gene following drug perturbation
Measurement: gene expression by RNA-seq

Increased expression (56):
OAZ1, SERP1, TGM2, FKBP1A, ATP13A5, KRTAP2-3, HCFC1R1, MPG, CCT7, FLOT1, SDC4, KRT18, CIB1, CLTB, PSMG4, MTLN, EIF5AL1, KRT17, PMEPA1, BOP1, TMA7, EFHD2, SRMS, ABHD14B, VAPA,
LTBR, GUK1, PPIB, REXO2, MLXIP, KIFC3, SPATA20, PGP, ACOD1, MAPKAPK3, MRPS34, PPP4C, CSTB, REEP6, PDLIM4, APEH, S100A6, MYL6, NT5DC2, EIF3G, TOMM40, C19orf33, COMT, TXNRD2, SLC35D4,
LOC112694756, PPDPF, RPL35, ATP5F1D, PDLIM7, SNRPB

Decreased expression (51):
RRM2, TPM1, STMN1, MAGED1, RPS4X, MFAP1, EPC2, RPS23, HSP90AB1, TSPAN31, RPS12, RBM3, EEF1A1, NDC80, RPL23, EIF3L, RPS20, WTAP, MARCKSL1, CCNL2, NPC2, PUM2, MATR3, RPRD1B, YWHAH,
SDR39U1, STK17A, CCDC77, WASHC5, PHLDA1, RPL27A, SFTPA2, FNBP4, OGFRL1, MORF4L1, SLC25A5, CDKN2C, BUB1B, RPS27L, ESCO2, FBLN1, RPL4, RPL13A, CALM2, EIF4G2, EIF1, TRMT10C, KNSTRN, RAN, SF1,
BEST1
